Gene list: CPC002 HCC515 24H-medrysone-10.0
Species: Homo sapiens
Database: Enrichr library LINCS L1000 Chem Pert
Set type: genes differentially expressed after treatment with a drug or compound
Resource: https://clue.io/

Up-regulated or higher (68):
AHNAK, CYTH1, RNF34, TRPM3, CLSTN3, EPS15, RAP1GAP, KDM4C, GTF2H2B, RPA1, CACNG5, BCL6, EDA2R, ABHD2, ATP2B1, PLXNA1, SMNDC1, CDC27, CERS4, ADA, REEP4, INVS, NR0B2, NPEPL1, PROM1,
RASGRF1, URI1, FAM90A1, TRIM13, NOL3, ATXN10, ARID5B, ESR1, RREB1, AKR1C3, BTBD2, RPL18, AURKA, WNT7A, KIF1B, WIPF2, IFRD2, GLP2R, BMP8A, CLCNKB, GLO1, COPZ2, NR0B1, ADRA1A, ADRA2B,
DNAJA2, AGO2, IGSF3, LHCGR, ARFIP1, GNL3L, WSB2, SOX11, PCM1, BCL10, EPB41L3, IL16, RGS5, PHKB, ANK2, SHTN1, IFNA2, RNH1

Down-regulated or lower (53):
HOXA2, DTX3, CYBB, DIRAS3, XBP1, PWP1, DPY19L2P2, AHSA1, ABHD6, PRL, CPNE6, PROS1, KRT31, CALY, MELK, COX7C, ADAM23, JMJD7, ADCY2, PTPRC, ATAD2, GAPDH, LINC00574, KIF22, TNK2,
GABBR1, EP300, CIB2, AIF1, SMC1A, PRB1, MVB12B, NOSIP, TAOK2, PIGB, SEC63, MIA2, VIPAS39, CCL17, DENND1C, AGL, TFAP2A, BIN3, GAS2, CCHCR1, API5, ADCK2, H2BC8, ARID4B, AHSG,
ALOX5AP, CPA2, CLU
